O-2050
Homo sapiens, Enrichr library LINCS L1000 Chem Pert Consensus Sigs

Set type: genes differentially expressed after treatment with a drug or compound
Resource: https://maayanlab.cloud/sigcom-lincs/#/Download

Up-regulated or higher (248):
ABCB1, ABCG2, ACOT13, ADAM9, ADGRL3, AGR2, AGTR1, AKR1B10, ALDH1A1, ALDH3A1, ALDH3B2, ALOX5AP, AMDHD2, ANO3, AP5M1, APMAP, APOC1, APPL2, AR, ARFIP1, ARG1, AZGP1, B3GNT2, B4GALT5, BAALC,
BBOX1, BCHE, BET1, BLVRB, BPGM, BPHL, C1QA, C1QB, CA12, CALML5, CAMK2N1, CAPG, CCL4, CD14, CD34, CD69, CD81, CDH3, CDK17, CEACAM1, CITED1, CKAP4, CLCA2, CLCN3, CLDN4,
CLEC2B, CLIC4, CLPX, CLTC, CLU, CNR1, COG5, COL3A1, COMMD3, CP, CRABP2, CREG1, CRNKL1, CST7, CSTA, CYP2J2, DCTD, DEGS1, DPP4, DSP, DUSP2, DYNLT1, ECI2, EGR3, EHBP1,
ELOVL5, ELP1, EMX2, EREG, ESR1, ETHE1, F12, FABP5, FBXL5, FBXO11, FCGBP, FKBP11, FKBP1A, GALNT7, GBP1, GCLC, GEMIN4, GJA1, GPM6A, GPR88, GRIA2, GSTA4, GZMA, HILPDA, HLTF,
HMG20B, HMGCS2, HMOX1, HOPX, HPGD, HSPA2, IFI16, IGHMBP2, IKZF1, INHBB, IRF8, KANK1, KCTD5, KIT, KLRK1, KRT1, KRT14, KRT15, KRT16, LCP2, LRIG1, LTF, LUM, LY6D, LYPD3,
MAGEA3, MALL, MAP7, MARCKS, MBP, ME1, MERTK, MEST, MFAP5, MFHAS1, MGLL, MLLT11, MLPH, MMP11, MPPED2, MREG, MYB, MYC, MYO6, NAA15, NAGK, NAMPT, NAT10, NDUFA3, NKG7,
NRN1, PBX1, PCGF1, PDGFRA, PDHX, PDLIM3, PDZD2, PHKA1, PHLDA2, PI3, PIAS3, PIP, PIP4K2A, PLAAT4, PLPP2, PLXNC1, PNKP, PODXL, PRAME, PREB, PRF1, PSMD2, PTCH1, PTPRZ1, RAB11A,
RABAC1, RAP2C, RCN1, RHOH, RPIA, RPS4Y1, RPS6KA5, RUNX3, S100A12, S100A14, S100A7, S100A8, S100A9, S100P, SALL1, SAMSN1, SCGB1D2, SCGB2A1, SCGB2A2, SCP2, SCUBE2, SELENOP, SEMA4D, SERPINB2, SFN,
SLC1A1, SLC1A3, SLC2A10, SLC5A6, SLPI, SOX13, SPARCL1, SPEN, SPON1, SPON2, SPRED2, SPRY1, SPRY2, SRD5A1, SRPX, STK10, SUB1, TACSTD2, TDO2, TFAP2A, TFAP2C, TFF1, TFF3, TIMM9, TMEM14A,
TMEM158, TMEM45A, TNFRSF1A, TNFSF10, TPD52, TPM4, TPSAB1, TPSB2, TRAF5, TRIO, TSPAN12, TUBB2A, UBE3B, UBR4, USP7, VLDLR, VNN1, VPS28, WASHC4, ZEB1, ZIC1, ZNF395, ZNF518A

Down-regulated or lower (245):
CEP170 SLC25A14 TFPI ISYNA1 PBX3 ISL1 DUSP22 CCNI CDKN2A CLEC4A BRD8 PIK3IP1 CD1B CCK CFD COL14A1 TAGLN3 AIMP2 CRLF1 ARMCX1 ALB IDI1 IL6ST MDFIC TMBIM1
RWDD2B SLC20A1 PRPF4 DKK3 WFDC1 RNF13 COL9A3 DYRK3 PTGS2 FBXL2 ACTB CHCHD2 EIF5 GPX3 CEP57 PDE1A MT1F ZBTB18 ATP5F1E DKK1 CAVIN3 GSPT2 GSN LYZ SELP
NR4A2 SULF1 FLRT3 PVALB CD200 HSPA8 COBLL1 IGFBP2 CYCS UCHL1 CHGB MRE11 FADS1 GATA6 NPY STT3A TREM1 THBS1 PRSS3 MT1H HSD17B7 AHR IGF1R ATP5MC3 ANPEP
ELAVL4 TGFBI SV2B ANGPT1 PHF20 ALDH1A3 F13A1 TIMP3 BST2 CHMP1B IGFBP5 PLAU ICAM2 THBS2 BEX1 IFI6 MICB UFM1 HSPH1 NPTX2 FDPS SPATS2L C7 PRSS21 DHCR24
SERPINI2 TP53 GSTT1 TTR PDCD4 EBP KIF14 CADM1 MSLN RRS1 MX2 FN1 SDC2 ZNF44 KLF2 ALCAM SLC6A14 AXL F2R HMGCS1 VIM DEFB1 SST UCP2 CD4
MT1E TSC22D3 PCP4 SCRG1 ACAT1 LSM5 RAB32 SPOCK1 CRIP2 MT1G FAM13B BTG2 JPT1 CKB EGF SNAP25 LMO3 LY75 DNAJC6 SLC17A7 HOXC6 PDIA3 GSTM3 CYP1B1 YWHAH
RAB29 SERINC3 ETS1 GNAS PLK2 GOT1 SKAP2 CYP51A1 SMC1A STK39 SEMA3C PHF10 RASA4 AVPI1 ARL6IP1 MAOA HS3ST2 TFPI2 ENOPH1 FKBP14 SPINK1 MAB21L2 CHP1 ARG2 MXRA5
ATP5PD BPIFA1 BMP2 COQ8A SFXN3 MYBL1 ATP6V0B FAM171A1 ARMCX2 ID1 EIF2S3 TMT1A SLCO3A1 BICC1 MSMO1 TM7SF2 ESYT1 DDX27 PRPS2 DNAJA3 MGP SLC35E3 CDCA4 TGFA NR1D2
KCNJ16 CRABP1 ATP5PF L1CAM LGALS1 DHCR7 GTF3A CPE G0S2 ENC1 TMEM63A APLP2 PLN MYL6B PARM1 IRF4 KCNJ15 RAPGEF5 ACAT2 IGF2BP2 FST ATP10B NFATC3 HMMR GABARAPL1
TPK1 HMGN3 MBNL1 COL2A1 TNS3 PHOX2B CITED2 STARD13 DLK1 SC5D IFIT1 ANKMY2 FEZ1 AFP TM4SF1 ACOT7 KLF7 MYL9 RNF128 IL7R
